Organism: Homo sapiens
Source: Enrichr library LINCS L1000 Chem Pert
Set type: genes differentially expressed after treatment with a drug or compound
Resource: https://clue.io/

Up-regulated or higher (84):
RTN3, CEP68, RBKS, KRT5, VEGFA, SRC, GOSR1, RPA1, WWC2, RREB1, EHMT1, DBI, FSD1, GCLC, CYP2E1, BRD3OS, SPINK2, CLU, DSN1, ADAP1, YME1L1, CYP51A1, PRKX, KLF9, CAPRIN1,
ITGB1BP1, FLT1, NPAS2, DNMT1, PDE4DIP, NRXN2, CAST, JMJD7, CCL5, PPBP, TXNRD1, ENSA, GFUS, TCF12, FAM184A, PRAMEF12, PCNA, MRM2, HNRNPH2, SERPINB13, EXOSC4, PTMA, ABCB6, ZNF362, PPP1R14B,
NPEPL1, REEP4, TBC1D15, MAP2K3, SFRP1, CRYGC, IL22RA1, TJAP1, TAF1D, CRYGB, RNF167, PRX, MLEC, ATP2C1, MIA2, KAT8, ADM, ARIH1, PCBD1, ECPAS, LIMK2, DDX4, DYNLT3, KDM4A, NQO2,
DYNC1LI2, DNAI2, PRAMEF11, TAF6, MTCL1, LINC01565, PPIL2, PEX1, TAPBPL

Down-regulated or lower (44):
PLSCR1, SMAD3, SEC61A2, ESS2, PLXND1, CLPP, ADSL, LINC00472, ADD3, CD47, BTC, ADSS2, PDIA6, ANGPTL4, BPESC1, CLDN7, DNAAF2, ARTN, DRD1, ERG, ARHGAP35, CPNE6, LOC644450, ATXN7L1, IGFBP2,
CMPK1, MACROH2A2, HEMK1, NR3C1, AQP1, APEH, ASIC3, LAMB4, NTRK2, CPNE3, ALDH18A1, DHRS12, EPHA7, ABCG4, ARHGAP25, GREM2, CFLAR, GHRHR, IGFBP1

Gene set: CPC005 A375 24H-tocainide hydrochloride-10.0
